Set: CPC004 HT29 6H-digitoxin-10.0
Species: Homo sapiens
Database: Enrichr library LINCS L1000 Chem Pert
Set type: genes differentially expressed after treatment with a drug or compound
Resource: https://clue.io/

Up-regulated or higher (62):
ADAMTS7, AHNAK, AIMP2, AK2, APOE, AQP1, ARHGAP28, ASIC2, ATP2B1, ATP6V1E1, BAHCC1, BAZ2A, BCLAF1, CA12, CA4, CACNG4, CACNG5, CALU, CARMIL1, CCL19, CCR9, CD44, CHD8, CLDN7, COL1A1,
CSNK2A1, DDIT4, DUSP5, DYRK1B, EDEM3, EN1, ENDOU, EP400, ETV5, FAM149B1, FBXW10B, FOXJ3, FZD1, GPR107, GTSE1, GYS1, HCG4B, HDAC6, HMGN2, HNF4G, HOMER2, HPRT1, IGFBP1, IGFBP2, IL4R,
LAP3, NALF1, NOS3, NR4A2, NUDT21, NUSAP1, POU5F1P4, SH3BP5, SPAG7, UBQLN2, UTP14A, ZNF148

Down-regulated or lower (23):
- SNHG20 (small nucleolar RNA host gene 20)
- CASP6 (caspase 6)
- ECD (ecdysoneless cell cycle regulator)
- ITPK1 (inositol-tetrakisphosphate 1-kinase)
- TEAD3 (TEA domain transcription factor 3)
- PCLAF (PCNA clamp associated factor)
- JHY (junctional cadherin complex regulator)
- ZNHIT6 (zinc finger HIT-type containing 6)
- CYP2E1 (cytochrome P450 family 2 subfamily E member 1)
- ICAM3 (intercellular adhesion molecule 3)
- PRR5 (proline rich 5)
- JMJD7 (jumonji domain containing 7)
- SKIC2 (SKI2 subunit of superkiller complex)
- ZNHIT2 (zinc finger HIT-type containing 2)
- BBIP1 (BBSome interacting protein 1)
- CD80 (CD80 molecule)
- IGHM (immunoglobulin heavy constant mu)
- ZNF79 (zinc finger protein 79)
- CLCNKB (chloride voltage-gated channel Kb)
- ZNHIT3 (zinc finger HIT-type containing 3)
- ANKRD2 (ankyrin repeat domain 2)
- ZNF783 (zinc finger protein 783)
- TRPM3 (transient receptor potential cation channel subfamily M member 3)
